Organism: Homo sapiens
Source: CM4AI KOLF21J CRISPRi Gene Perturbation Atlas, Harmonizome

Up-regulated genes (232):
ABCA10, ABCG5, ACOT11, ADAD2, ADAMTSL2, ADGRG1, AIPL1, AKNAD1, ALOX15B, AP4S1, APOBEC3G, APOL6, ARHGAP32, ARHGEF15, ASB13, ASTL, ATP5MGL, BCL2, BTG4, BTN2A2, C11orf16, C11orf87, C13orf46, C20orf202, C20orf204,
CABP4, CASC3, CASKIN1, CBLN1, CBLN3, CCDC83, CCL17, CDCA8, CDH22, CELF3, CEP295NL, CFAP184, CFAP276, CHAD, CHCT1, CHRNA2, CHRND, CIDEA, CIMIP2B, CLDN34, CLEC4D, CLNK, COXFA4L3, CPNE6, CREBL2,
CRYGN, CSNK2A2IP, CXCL13, CYP2D6, CYP3A4, CYP4A22, DCN, DDX53, DEFB1, DNAI7, DNTT, DRD5, EBI3, EIF3CL, ENDOU, EPHX1, ERVW-1, FABP1, FADD, FAM107B, FAM185A, FAM186B, FAM240A, FCRLB, FLI1,
FNDC1, FOLR1, FOXA1, FPR2, FUT4, FZD1, GABRE, GABRQ, GJB1, GJC2, GOLGA6B, GPC5, GPR160, GPR20, GPR21, GTPBP8, HBA1, HEPHL1, IDI2, IL17F, IL36B, IP6K3, IQUB, IRAG2, ISM2,
ITGA8, KASH5, KAT6A, KCNJ9, KCNK9, KLHL1, KLK15, KMO, KRT86, LAG3, LAPTM5, LCN12, LGALS2, LHFPL1, LOC107986837, LRRC72, LRRIQ4, LTB, LY6H, MCHR2, MCIDAS, MLANA, MLC1, MMP12, MOV10L1,
MRAP, MSANTD5, MSLN, MSMP, MST1, MUCL3, MYO1G, MYO7B, NAP1L5, NDRG1, NFILZ, NKD2, NLRP5, NTN3, NTN5, OIT3, OR2AT4, OR2L5, OR56B2, OS9, OTP, P2RX1, PAPSS1, PCDHB10, PCDHGC4,
PDCD1, PDE1B, PGA5, PGS1, PHTF2, PLA2G12B, PLEKHG7, PLVAP, PMIS2, PNLDC1, PNLIPRP1, PON1, PPP1R14C, PRH2, PROB1, PRR22, RANGRF, RC3H2, REN, RERGL, RIPK3, RNASE11, RNFT1, ROPN1B, RORC,
RPEL1, RTN4RL2, RUNDC3B, SAA1, SEC16A, SERPINB8, SETD4, SHLD3, SLC16A8, SLC17A8, SLC25A27, SLC35G1, SLC6A13, SMIM31, SPAG6, SPINT3, SPMIP11, SPRR2F, SRP19, SSTR1, STAB1, STAC, STX19, SUCLG1, SUGCT,
TACSTD2, TARS2, TBC1D21, TBC1D3I, TCAP, TDO2, TDRD10, TEKT5, TEX13D, TGM3, THAP8, TIMD4, TIMM29, TMEM215, TMEM229A, TMEM275, TMPRSS11A, TMPRSS3, TNFAIP6, TPH1, TPTE, TRIM55, TSSK1B, UROC1, VIPR2,
VTCN1, WFDC1, ZAR1, ZIC1, ZIC4, ZNF582, ZNF732

Silenced gene: SIVA1
